Set: CPC006 A375 24H-gw 843682x-10.0
Species: Homo sapiens
Database: Enrichr library LINCS L1000 Chem Pert
Set type: genes differentially expressed after treatment with a drug or compound
Resource: https://clue.io/

Up-regulated or higher (99):
- AAK1 (AP2 associated kinase 1)
- ABR (ABR activator of RhoGEF and GTPase)
- ACAA2 (acetyl-CoA acyltransferase 2)
- ACD (ACD shelterin complex subunit and telomerase recruitment factor)
- AGER (advanced glycosylation end-product specific receptor)
- AKR1B1 (aldo-keto reductase family 1 member B)
- ALPK1 (alpha kinase 1)
- APOE (apolipoprotein E)
- ARL6IP4 (ARF like GTPase 6 interacting protein 4)
- ARSD (arylsulfatase D)
- BCL7C (BAF chromatin remodeling complex subunit BCL7C)
- BCLAF1 (BCL2 associated transcription factor 1)
- BRD3OS (BRD3 opposite strand)
- BTF3P11 (basic transcription factor 3 pseudogene 11)
- C1QA (complement C1q A chain)
- CAST (calpastatin)
- CCDC30 (coiled-coil domain containing 30)
- CCND2 (cyclin D2)
- CDH3 (cadherin 3)
- CEP104 (centrosomal protein 104)
- COX7C (cytochrome c oxidase subunit 7C)
- CPNE6 (copine 6)
- CPOX (coproporphyrinogen oxidase)
- CRYGB (crystallin gamma B)
- CXCR4 (C-X-C motif chemokine receptor 4)
- DOCK6 (dedicator of cytokinesis 6)
- DVL1 (dishevelled segment polarity protein 1)
- DYNLT3 (dynein light chain Tctex-type 3)
- EI24 (EI24 autophagy associated transmembrane protein)
- EPS8L1 (EPS8 signaling adaptor L1)
- EXOSC4 (exosome component 4)
- FAM193B (family with sequence similarity 193 member B)
- FSD1 (fibronectin type III and SPRY domain containing 1)
- GDF10 (growth differentiation factor 10)
- GFUS (GDP-L-fucose synthase)
- GMFB (glia maturation factor beta)
- H2BC4 (H2B clustered histone 4)
- H2BC8 (H2B clustered histone 8)
- HSPA1L (heat shock protein family A (Hsp70) member 1 like)
- HUNK (hormonally up-regulated Neu-associated kinase)
- IFNGR1 (interferon gamma receptor 1)
- IGHM (immunoglobulin heavy constant mu)
- IGHMBP2 (immunoglobulin mu DNA binding protein 2)
- IMPG1 (interphotoreceptor matrix proteoglycan 1)
- INKA2 (inka box actin regulator 2)
- ITGB1BP1 (integrin subunit beta 1 binding protein 1)
- ITGB2 (integrin subunit beta 2)
- KCND3 (potassium voltage-gated channel subfamily D member 3)
- KCNJ5 (potassium inwardly rectifying channel subfamily J member 5)
- KDM4A (lysine demethylase 4A)
- LMO4 (LIM domain only 4)
- MAPK1IP1L (mitogen-activated protein kinase 1 interacting protein 1 like)
- MARS1 (methionyl-tRNA synthetase 1)
- MLEC (malectin)
- MOCS2 (molybdenum cofactor synthesis 2)
- MPP3 (MAGUK p55 scaffold protein 3)
- MPZL1 (myelin protein zero like 1)
- MSX1 (msh homeobox 1)
- NPR1 (natriuretic peptide receptor 1)
- NQO2 (N-ribosyldihydronicotinamide:quinone dehydrogenase 2)
- NRP2 (neuropilin 2)
- ODR4 (odr-4 GPCR localization factor homolog)
- OGFRL1 (opioid growth factor receptor like 1)
- OGT (O-linked N-acetylglucosamine (GlcNAc) transferase)
- OR7A5 (olfactory receptor family 7 subfamily A member 5)
- P4HA2 (prolyl 4-hydroxylase subunit alpha 2)
- PAX4 (paired box 4)
- PCBD1 (pterin-4 alpha-carbinolamine dehydratase 1)
- PCNA (proliferating cell nuclear antigen)
- PFDN6 (prefoldin subunit 6)
- PGGT1B (protein geranylgeranyltransferase type I subunit beta)
- PHKA1 (phosphorylase kinase regulatory subunit alpha 1)
- PPP1R14B (protein phosphatase 1 regulatory inhibitor subunit 14B)
- PRDM16 (PR/SET domain 16)
- QPCTL (glutaminyl-peptide cyclotransferase like)
- RAD50 (RAD50 double strand break repair protein)
- RBKS (ribokinase)
- RBM42 (RNA binding motif protein 42)
- RNF167 (ring finger protein 167)
- SLC25A4 (solute carrier family 25 member 4)
- SMPD1 (sphingomyelin phosphodiesterase 1)
- STUM (stum, mechanosensory transduction mediator homolog)
- TADA3 (transcriptional adaptor 3)
- TAF1A (TATA-box binding protein associated factor, RNA polymerase I subunit A)
- TAFAZZIN (tafazzin, phospholipid-lysophospholipid transacylase)
- TFCP2 (transcription factor CP2)
- TJAP1 (tight junction associated protein 1)
- TM4SF1 (transmembrane 4 L six family member 1)
- TRMT5 (tRNA methyltransferase 5)
- TSKU (tsukushi, small leucine rich proteoglycan)
- TXNRD1 (thioredoxin reductase 1)
- UGCG (UDP-glucose ceramide glucosyltransferase)
- UMPS (uridine monophosphate synthetase)
- VAMP4 (vesicle associated membrane protein 4)
- WASHC3 (WASH complex subunit 3)
- YME1L1 (YME1 like 1 ATPase)
- ZMYM6 (zinc finger MYM-type containing 6)
- ZNF362 (zinc finger protein 362)
- ZNF493 (zinc finger protein 493)

Down-regulated or lower (92):
ABCC3, ABCD1, ACRV1, ACSBG1, ACTB, ADCY2, AKTIP, AOAH, ARFGAP2, ARHGAP35, ARID1A, ARMCX6, ART3, ARTN, ASAP3, ASMT, ASPH, ATP5MJ, ATP8B4, ATXN7L1, B4GALT7, BBX, BCAT1, BEX4, BFAR,
BRF1, C10orf95, CALM1, CCDC33, CCDC40, CD69, CDKL5, CEACAM5, CEBPE, CES3, CHIC2, CIAO1, CLPP, CNTLN, COL4A6, COL5A1, COMMD4, COPB2, CPNE6, CSNK2A1, CSPG4, CST5, DCK, DEPDC5, DHX9,
DIAPH1, DICER1, DKFZP547G183, DNAH3, DOP1A, DUSP3, EBP, EGFR, ELOVL6, ERN2, ESRRA, FERMT2, GINS1, GPX1, GREM1, GRK3, GTF2F1, HDGFL3, HFE, HGF, HSPB1, IQGAP1, LRRC41, LSR, MELK,
MPC1, MYL9, NT5DC2, PNLIPRP2, PPP1R17, RBM6, RUVBL1, TAF7L, TM9SF3, TMEM267, TNFRSF4, TOPBP1, TP53BP1, TSPAN3, WASF3, WIPI1, ZNF862
